Organism: Homo sapiens
Source: Enrichr library LINCS L1000 Chem Pert
Set type: genes differentially expressed after treatment with a drug or compound
Resource: https://clue.io/

Up-regulated or higher (18):
ALG12 APMAP ATF1 AURKA CCDC144A CLN8 DEFB1 GALNT10 HLA-DRA HNRNPH3 NABP1 NOS3 NPR2 NRP2 P2RY2 PPP6R1 SLC27A3 SMARCA4

Down-regulated or lower (6):
FNDC3A, NRG1, SMC4, ZSCAN2, ZSCAN5A, ZSWIM1

Set: CPC019 PC3 24H-BRD-K55827386-10.0
